Gene list: Cloxacillin (sodium)_NCI-H661
Species: Homo sapiens
Database: Harmonizome dataset Tahoe Therapeutics Tahoe 100M Perturbation Atlas
Description: Cloxacillin (sodium) perturbation in NCI-H661 cell line (Tahoe Therapeutics)
Set type: drug perturbation
Association: gene-drug perturbation associations by differential expression of gene following drug perturbation
Measurement: gene expression by RNA-seq

Increased expression (100):
- TSC22D2 (TSC22 domain family member 2)
- HSPA5 (heat shock protein family A (Hsp70) member 5)
- PEG10 (paternally expressed 10)
- ACSL3 (acyl-CoA synthetase long chain family member 3)
- SUPT5H (SPT5 homolog, DSIF elongation factor subunit)
- PTK2 (protein tyrosine kinase 2)
- APP (amyloid beta precursor protein)
- VAPA (VAMP associated protein A)
- TRIO (trio Rho guanine nucleotide exchange factor)
- ADAM9 (ADAM metallopeptidase domain 9)
- HSP90B1 (heat shock protein 90 beta family member 1)
- QKI (QKI, KH domain containing RNA binding)
- PUM1 (pumilio RNA binding family member 1)
- KMT2E (lysine methyltransferase 2E (inactive))
- SRP54 (signal recognition particle 54)
- PDIA6 (protein disulfide isomerase family A member 6)
- NAMPT (nicotinamide phosphoribosyltransferase)
- TLK1 (tousled like kinase 1)
- CALR (calreticulin)
- HNRNPU (heterogeneous nuclear ribonucleoprotein U)
- NCKAP1 (NCK associated protein 1)
- RLF (RLF zinc finger)
- ITGB1 (integrin subunit beta 1)
- ERO1A (endoplasmic reticulum oxidoreductase 1 alpha)
- MEMO1 (mediator of cell motility 1)
- FXR1 (FMR1 autosomal homolog 1)
- ZNF292 (zinc finger protein 292)
- PPP4R1 (protein phosphatase 4 regulatory subunit 1)
- DYRK1A (dual specificity tyrosine phosphorylation regulated kinase 1A)
- YAP1 (Yes1 associated transcriptional regulator)
- CECR2 (CECR2 histone acetyl-lysine reader)
- FAF1 (Fas associated factor 1)
- MYO10 (myosin X)
- SOX5 (SRY-box transcription factor 5)
- PDIA3 (protein disulfide isomerase family A member 3)
- DST (dystonin)
- TBC1D12 (TBC1 domain family member 12)
- CDC73 (cell division cycle 73)
- MKLN1 (muskelin 1)
- KDM3A (lysine demethylase 3A)
- NFAT5 (nuclear factor of activated T cells 5)
- FMNL2 (formin like 2)
- PUM2 (pumilio RNA binding family member 2)
- MEF2A (myocyte enhancer factor 2A)
- JMJD1C (jumonji domain containing 1C)
- MRPS30 (mitochondrial ribosomal protein S30)
- MYH9 (myosin heavy chain 9)
- HSP90AB1 (heat shock protein 90 alpha family class B member 1)
- MED13L (mediator complex subunit 13L)
- PARD3 (par-3 family cell polarity regulator)
- SRPK2 (SRSF protein kinase 2)
- POLR2B (RNA polymerase II subunit B)
- PTPRJ (protein tyrosine phosphatase receptor type J)
- USP3 (ubiquitin specific peptidase 3)
- ACTR3 (actin related protein 3)
- NEK7 (NIMA related kinase 7)
- ZFAND3 (zinc finger AN1-type containing 3)
- RYBP (RING1 and YY1 binding protein)
- H1-0 (H1.0 linker histone)
- GPCPD1 (glycerophosphocholine phosphodiesterase 1)
- HSPA9 (heat shock protein family A (Hsp70) member 9)
- HIF1A (hypoxia inducible factor 1 subunit alpha)
- WDR43 (WD repeat domain 43)
- SLC5A3 (solute carrier family 5 member 3)
- ERBIN (erbb2 interacting protein)
- EVI5 (ecotropic viral integration site 5)
- SBF2 (SET binding factor 2)
- EEF1A1 (eukaryotic translation elongation factor 1 alpha 1)
- SMG7 (SMG7 nonsense mediated mRNA decay factor)
- BHLHE40 (basic helix-loop-helix family member e40)
- PJA2 (praja ring finger ubiquitin ligase 2)
- EGLN1 (egl-9 family hypoxia inducible factor 1)
- ARID4B (AT-rich interaction domain 4B)
- PICALM (phosphatidylinositol binding clathrin assembly protein)
- PCBP2 (poly(rC) binding protein 2)
- OPHN1 (oligophrenin 1)
- CDC50A (cell division cycle 50 P4-ATPase accessory subunit A)
- TPM3 (tropomyosin 3)
- RHEB (Ras homolog, mTORC1 binding)
- ADGRB3 (adhesion G protein-coupled receptor B3)
- PSME4 (proteasome activator subunit 4)
- YTHDC1 (YTH N6-methyladenosine RNA binding protein C1)
- PPP1CB (protein phosphatase 1 catalytic subunit beta)
- DNAJC3 (DnaJ heat shock protein family (Hsp40) member C3)
- SFPQ (splicing factor proline and glutamine rich)
- MATR3 (matrin 3)
- WASL (WASP like actin nucleation promoting factor)
- CARD16 (caspase recruitment domain family member 16)
- TTC3 (tetratricopeptide repeat domain 3)
- SRRM2 (serine/arginine repetitive matrix 2)
- HAPSTR1 (HUWE1 associated protein modifying stress responses)
- MBIP (MAP3K12 binding inhibitory protein 1)
- DYNC1H1 (dynein cytoplasmic 1 heavy chain 1)
- TENT2 (terminal nucleotidyltransferase 2)
- CAMTA1 (calmodulin binding transcription activator 1)
- FBXO11 (F-box protein 11)
- PAPOLA (poly(A) polymerase alpha)
- RPL3 (ribosomal protein L3)
- NOP58 (NOP58 ribonucleoprotein)
- EPB41L3 (erythrocyte membrane protein band 4.1 like 3)

Decreased expression (100):
IMMP2L, ERBB4, CADM2, COL5A2, CDH6, PCDH9, CTNNA3, TMSB10, COL11A1, PCLO, RBMS3, VIM, ADGRL2, TOP2A, UACA, HS3ST5, NRG1, GPC3, SLIT2, PLPP1, RPS8, PCDH7, NUCKS1, ADGRV1, CDH10,
CTNNA2, GAPDH, TRPS1, RAD51B, ADGRL3, MKI67, TPT1, BMPR1A, ROBO1, MPG, IGF2BP3, COLGALT2, ZC3HAV1, ARHGAP15, METAP2, NHSL1, SAMD4A, HSP90AA1, CSMD3, COL1A2, ACTG1, PARD3B, CENPF, SEMA3C, PGAP1,
HCN1, MEIS2, BACH2, DOCK5, TENM3, RPL35A, PHIP, SCFD1, TEX11, NEBL, CKAP2, TPX2, HMCN1, ZFPM2, DARS1, BIRC6, MARCKS, FST, MDK, HS6ST2, RPL19, MEF2C, FNDC3B, RPL23, HMGB1,
CENPE, PRELID2, GULP1, CDH19, ITGAV, RPS27A, RPL31, SMC4, ZEB2, ARHGAP24, SFRP4, HSPB1, SON, ADGRG6, FILIP1, RAI1, SEMA3D, MAML2, NPAS3, FTL, ID1, SCMH1, SGO2, PHACTR4, SHROOM3
